BRD-K50311478_-666_A375_6.0_h_10.0_um
Homo sapiens, Harmonizome dataset LINCS L1000 CMAP Signatures of Differentially Expressed Genes for Small Molecules

Set type: small molecule perturbation
Association: gene-small molecule associations by differential expression of gene following small molecule perturbation
Measurement: gene expression by L1000 assay

Increased expression (18):
AKR1C1, STC2, FTH1, HSPA1A, 1060P11.3, AKR1C2, HLA-DQA1, IGFBP6, MICALL1, NQO1, ANPEP, SLC7A11, HMOX1, GCLM, TXNRD1, HMGCS1, MCOLN1, SQSTM1

Decreased expression (13):
- CD24 (CD24 molecule)
- CRISP3 (cysteine rich secretory protein 3)
- ENC1 (ectodermal-neural cortex 1)
- G0S2 (G0/G1 switch 2)
- IGF1R (insulin like growth factor 1 receptor)
- IGFBP3 (insulin like growth factor binding protein 3)
- MAP7 (microtubule associated protein 7)
- MECOM (MDS1 and EVI1 complex locus)
- PLN (phospholamban)
- PRDX2 (peroxiredoxin 2)
- RRS1 (regulator of ribosome synthesis 1)
- TKTL1 (transketolase like 1)
- TUBA4A (tubulin alpha 4a)
